Organism: Homo sapiens
Source: Enrichr library LINCS L1000 Chem Pert
Set type: genes differentially expressed after treatment with a drug or compound
Resource: https://clue.io/

Up-regulated or higher (34):
- CRISP3 (cysteine rich secretory protein 3)
- MICALL1 (MICAL like 1)
- CLC (Charcot-Leyden crystal galectin)
- S100A12 (S100 calcium binding protein A12)
- MYO6 (myosin VI)
- EPHA2 (EPH receptor A2)
- CDKN1A (cyclin dependent kinase inhibitor 1A)
- AZU1 (azurocidin 1)
- DNAJC6 (DnaJ heat shock protein family (Hsp40) member C6)
- RPS27L (ribosomal protein S27 like)
- ANXA3 (annexin A3)
- MAGEA6 (MAGE family member A6)
- NEFL (neurofilament light chain)
- MARCKS (myristoylated alanine rich protein kinase C substrate)
- SMAD3 (SMAD family member 3)
- CCN1 (cellular communication network factor 1)
- LAPTM4B (lysosomal protein transmembrane 4 beta)
- CCN2 (cellular communication network factor 2)
- MCOLN1 (mucolipin TRP cation channel 1)
- BAG2 (BAG cochaperone 2)
- DAPK1 (death associated protein kinase 1)
- YTHDF1 (YTH N6-methyladenosine RNA binding protein F1)
- ADGRG6 (adhesion G protein-coupled receptor G6)
- S100P (S100 calcium binding protein P)
- RRAGD (Ras related GTP binding D)
- ARL6IP5 (ARF like GTPase 6 interacting protein 5)
- TEX10 (testis expressed 10)
- KRT7 (keratin 7)
- FNDC3B (fibronectin type III domain containing 3B)
- CXCL8 (C-X-C motif chemokine ligand 8)
- PLAC8 (placenta associated 8)
- LBH (LBH regulator of Wnt signaling pathway)
- LDLR (low density lipoprotein receptor)
- DUSP6 (dual specificity phosphatase 6)

Down-regulated or lower (75):
ADIRF, BPHL, CALD1, CD52, CD74, CD99, CDK1, CISH, CLDN3, COL1A2, COL3A1, CPE, CRIP1, DCN, DCXR, DES, DPP4, DPYSL3, FASTKD3, FOXF1, GJA1, GLUL, GSTT1, HLA-DRB1, HMGCS2,
HOPX, IFI30, IGF1, IGFBP6, IGFBP7, IGHM, IGL, IL1R1, IPO13, JCHAIN, KIT, LGALS3BP, LPAR6, LUM, MARCHF6, MMP2, MTRR, MXRA5, NBL1, NMU, PAPSS2, PLA2G2A, PLCXD1, PTPRE, RAB20,
RARRES1, RELN, RGS5, RNASE4, SCGB1D2, SERPINA1, SERPINE2, SERPINF1, SPON1, SPRY1, SRD5A1, TACSTD2, TENT4A, TFF3, TM9SF3, TMEM176A, TMEM176B, TNNT1, TOP2A, TPM2, TTN, WDR7, WFDC1, ZBTB35, ZNF395

Set: LJP009 HEPG2 24H-sunitinib-0.37
